Organism: Homo sapiens
Source: Harmonizome dataset LINCS L1000 CMAP Chemical Perturbation Consensus Signatures
Set type: small molecule perturbation
Association: gene-small molecule associations by differential expression of gene following small molecule perturbation
Measurement: gene expression by L1000 assay

Increased expression (238):
TIMP1 SPDEF TRIM13 MAPK9 HSD17B3 INPP5D CD19 ARHGAP24 CYP2E1 HDAC6 MIS18BP1 CD38 SCAF8 P2RX7 RBM15B ADH1A PTPRU FGGY HLA-DOB PSG6 NSD1 PSG5 SCN10A ITIH3 LATS1
SSTR4 RAB27A DPYS ZNF460 SLCO1B1 WNT5B AKR1C4 FMO3 BCL7B SELL PSMB6 QRSL1 LRRC37A4P IL21 CSNK2A2 LTBP1 APOBEC3G CDH3 TFR2 BCKDHA SPAG7 RASL12 KRT5 LECT2 KAT5
KRT15 ZNF132 ZNF702P UCP1 ANXA4 DLGAP5 PEF1 AOX1 TBC1D9 FTCD PSG4 CNTFR ERN1 NNMT GOLIM4 CUL4A LOXL1 TRPM2 NIT1 CCR5 RBM8A C3 RCAN2 ACKR4 RTP4
SART1 MYCBP2 CA1 TRAPPC6A CDK14 CCNO SGK1 PSG2 CSN3 ZNF232 CFHR4 HERC6 NEBL CYP1A2 ACSM5 CFHR2 CAPN1 DDX43 CPSF4 GSTM5 UVRAG GYG1 USP14 LTBP2 ADH7
GATA3 LINC00623 HOXB6 ANGPTL3 SH3TC2 CA12 HOXB5 ERMAP ATP2C1 PPP1R3C SENP6 SERPINA3 ZFY PSMB4 C8B EREG GPX1 MEGF9 TTPA GDF3 ITIH4 MET PRSS23 SMARCA4 WNT2B
PLAAT4 TMEM183A POM121L2 C8G C6 FCAR ASMTL UXT NCOA3 NT5E RNPEP CCL16 MAP3K20 HOXB2 RPA2 BRD7 FGF5 VRK2 ADAM28 B4GALT5 PLSCR1 PON1 TARS2 HTATSF1 LY6G6D
DNAJC16 YTHDF2 HAO1 WFDC2 CRLF2 CA5B ZNF544 TRIM22 CARTPT SNAI2 POLR3C FOXA1 AZGP1 PIP GTF3C5 CPT1A ITIH1 KMO APOBEC3C NPLOC4 PTPN7 SPAG6 ZCWPW1 TNR FBXO42
FTH1 PAX5 PTPN6 SLC2A10 SLC39A6 MAP3K5 IKBKB HSPB3 SP140 SRBD1 RALGPS2 GPNMB MASP2 HEATR6 TSPO2 STK17B PTHLH MGAT5 NEK11 PTBP3 RPL3 PPP1R8 PATZ1 HPR CKMT2
DDX41 RABGGTA RARRES2 NUP133 OGFOD3 SYBU FIBP SDC1 GATA2 PARVA SETD1B PRR14L TEC LTF HPS5 SCGB2A1 PCK2 CNOT6 KRT23 FOXN2 CBX8 SLC2A1 PRCC CYP2J2 MYB
TNIP3 KCNC1 DHX8 IRF9 CCL21 USP9Y ILF2 ST8SIA3 DAPP1 DNTTIP2 CD82 C8A HTR1B

Decreased expression (201):
SSBP2, AASS, KCTD5, FER, HOOK2, CRYBG3, FAM110D, DTX3, NHLH1, CYP46A1, NAALAD2, ATP8A1, TRIM17, MCUB, WNT10B, IQGAP2, XIC, ARSF, VIL1, ACACB, FAM222B, SLC19A3, ADGRE5, PSD, ANKRD28,
HBEGF, BMAL1, FABP2, PAIP2B, STXBP1, SCAPER, ITPKA, DGAT1, STX2, NUDT7, CHKA, DENND2A, BRD7P3, AGAP2, GNS, NECAB2, CCSER2, GPD1, KLK1, EEIG1, TUBAL3, LPAR4, KLHL4, RTL8C, NOX5,
CPVL, RPS6KA3, ZFHX2, KDELR3, GDPD2, TSPAN7, FOXN1, SI, SNX24, GATA6, SLC28A2, PLIN4, TCF15, SEPTIN10, MCOLN1, GAP43, ATP2B1, FLVCR2, H2BC13, MUC3A, SST, PPP2R2B, CRY1, KLHL23, PAX6,
XPO6, CCL25, NAP1L3, SYNE2, CHRNA5, BOK, MMD, PCDHA9, DUSP8, TUBBP5, NLGN3, MAPKBP1, GPRC5C, OAZ1, POF1B, SGMS1, CNTLN, ERC2, SMPD3, APBB1, PTPRE, DHRS11, C2orf72, ARVCF, JOSD1,
WDTC1, TLE6, H2AC25, NHERF4, KBTBD11, HOXB13, ZNF197, MINDY1, SLC9A5, PTPRS, ATF7IP2, COL2A1, RALGPS1, PIK3C2B, WRN, MEP1A, CHP2, PTPRA, AFP, AQP2, IMPA2, SLC30A3, PI4K2A, EFNB1, SLC25A40,
AGAP1, ALOX12B, FOXO4, SLC25A3, EFNB3, HPCAL1, INHA, ARF3, PRKCA, CRTC1, SPAG9, GPRASP1, QKI, SLC9A2, KCNA4, CREB1, ACADS, SLC15A1, ATP11B, SLC13A2, PPP2R5C, CPM, SLC25A17, ELOVL4, INTS13,
PTPRH, MEPE, ABHD6, PPP2R5D, SAMD4A, LY6G6C, AGRN, GNA12, CAB39, CTNND2, PPARGC1A, ABHD4, GNAT1, SLC29A1, CEP290, GFPT2, LY6H, SACK1E, NMNAT2, HAPLN1, BCAT1, DMWD, AOC2, SSX3, HIF1A,
BTNL3, RAP1GAP, PSPH, H1-0, AVPI1, TSFM, BTNL8, INAVA, MVD, AQP7, ANXA5, SGSM3, SCG5, CAMKMT, CLSTN3, SUCLG1, TNFAIP2, WAS, TPPP, LIF, GLI1, KDR, TMEM184B, WWOX, KCNQ1DN,
SLC12A3

Gene set: BRD-K46152990
